# TPGS1

Organism: Homo sapiens
Source: CM4AI KOLF21J CRISPRi Gene Perturbation Atlas, Harmonizome

Up-regulated genes (259):
AADACL3, ACO2, ADAM29, ADH1A, ADTRP, ALG10B, AMBN, ANGPTL6, ANKLE2, ANKRD55, APOA2, AQP6, ASCL1, ATP13A5, B4GALNT1, BCO1, BEST3, C11orf16, C16orf86, C2CD4A, CA5A, CALD1, CALHM3, CAMTA2, CASP4,
CATIP, CATSPERH, CC2D2A, CCL5, CCR1, CCT6A, CD160, CDK20, CDK6, CDKN1A, CELA3B, CELF3, CEP170, CFAP107, CFAP99, CGB3, CHRND, CLEC5A, CNKSR1, COX6A2, CPN2, CPZ, CRB1, CRYBB2, CTCF,
CYP26B1, CYP2C19, DDC, DEUP1, DGKI, DMRTC1B, DNAJB13, DNAJC5, DSG1, DSG4, DUSP8, DUSP9, DYNAP, ECEL1, EDRF1, ENPP6, EPHB3, EPPIN, ERVFRD-1, EXOC3L1, F11, FAM153A, FCGR2B, FERMT3, FPR3,
FSCN3, GAB4, GAPDHS, GBP3, GCM1, GLIPR2, GNRHR, GOLGA6D, GOLGA8O, GOLGA8R, GPR179, GPT, GSG1, GYPB, GYS2, HK3, HSD17B13, HSF4, HTRA4, HYAL4, ICAM2, IFT70A, IL18R1, IL9R, INSYN2A,
ISLR2, ITGA1, ITGB1BP2, IZUMO4, JMJD8, KCNK3, KCNMB4, KDELR2, KDR, LGALS3BP, LLPH, LRG1, LRIT3, LRRC36, LRRC55, LRRIQ3, LY6H, LY6L, MACROD1, MAGEA4, MAMDC4, MAPK13, MGRN1, MINAR2, MOV10L1,
MSANTD5, MTFR2, MYH7B, MYO1G, NAV1, NCAPH, NHSL2, NLRP5, NLRP6, NMUR1, NNMT, NOD2, NRIP2, NSF, OPRM1, OR52A5, OR5V1, OR9G4, P3H3, PARP15, PCDH9, PCDHGB2, PDK4, PEAR1, PITX2,
PLOD2, PNLIPRP2, PPDPF, PRH2, PRRC2C, PRSS38, PSCA, PSD2, PTPMT1, RAB44, RASA4, RASL10A, RNF135, RSPO1, RTKN, RTP3, RTRAF, RYR3, S100A14, S100A5, SAA4, SCN3A, SCUBE1, SDSL, SELENOT,
SEMA6C, SFRP5, SGCA, SGSM1, SHOX2, SIAH3, SIGLEC5, SIGLECL1, SIM1, SIM2, SLC13A4, SLC18A1, SLC22A13, SLC26A4, SLC31A2, SLC37A2, SLC38A9, SLC46A3, SLC4A2, SLC5A1, SLC6A13, SLC7A4, SMIM38, SNTN, SPANXC,
SPATA22, SPATA31H1, SPI1, SPINK13, SPINT3, SPMAP1, SSMEM1, SSTR5, ST3GAL6, STARD6, STK33, SULT2A1, SYNGAP1, TACR2, TBC1D28, TBC1D7-LOC100130357, TCP11, TDO2, TGFB3, THEMIS, THPO, TIGIT, TLE6, TLR6, TMEM253,
TMEM39B, TMEM45B, TMEM52B, TMPRSS4, TNFSF14, TNFSF4, TOP2A, TP73, TPSB2, TRAFD1, TRAM2, TSHZ1, TWIST1, UBE3B, UGGT1, USP17L7, USP45, VWA7, WDR93, WFDC6, XPC, YIPF4, YIPF7, ZC3H7B, ZMYND11,
ZNF404, ZNF558, ZNF596, ZNF662, ZNF69, ZNF695, ZNF70, ZNF835, ZP2
